# BHLHE40

Organism: Homo sapiens
Source: CM4AI KOLF21J CRISPRi Gene Perturbation Atlas, Harmonizome

Up-regulated genes (204):
A1BG, ACVRL1, ADAP1, ADIPOQ, ADORA3, AKR1E2, AMY1C, ANGPT1, ANKRD33, APOH, ARHGAP42, ARL14EPL, ARMCX5-GPRASP2, ASB10, ASCL1, ASTL, BANF2, BATF2, BDKRB1, BDKRB2, BHMT2, BTG4, BTN1A1, C13orf46, C9,
CCDC174, CCER2, CDCA7L, CDHR5, CDKN2B, CEACAM7, CFAP206, CHRDL2, CLCA4, CLCNKA, CNTF, CPN1, CXorf65, CYP4B1, DERPC, DIPK2B, DLX2, DMRT2, DNHD1, DNM2, DYNLT4, EGR2, ELOA, ELP1, EPHA2,
F9, FAM153A, FFAR4, FIGNL1, FKBP2, FOXF1, FOXL1, GALR2, GBA3, GFRA4, GIMAP4, GJB1, GJB6, GML, GOLGA3, GP2, GPR26, GPR61, H2BK1, HABP2, HBS1L, HES2, HOPX, HOXD8, HRH4,
HS3ST6, HSPA4L, HTR3C, IBSP, IL2RG, INPP1, IRF5, IST1, JKAMP, KCNV1, KLK12, LAIR1, LDAH, LOC102724877, LOC124906892, LRRC31, LRTM3, LTB, LYL1, MAB21L3, MAG, MAPK11, MEP1A, MPZL3, MYEOV,
MYF6, MYH8, MYOM3, NCR3, NDUFB4, NLGN2, NPIPB7, NXF3, OPA3, OR4D5, OR52H1, OR52P1, OR6F1, PCDHGA4, PCDHGB1, PDC, PDCD5, PDE6G, PECAM1, PHACTR3, PHEX, PIGQ, PITX3, PIWIL1, PKD2L1,
PLA1A, PLEK2, PLEKHG7, PMCH, PMVK, POTEF, PRELID3B, PRRX1, PRSS21, PSKH2, PTP4A1, RAF1, RASA1, RASSF10, RHOB, RIIAD1, RNASE7, RSPO3, RXRB, SELL, SEPTIN14, SHISAL2A, SIRPB2, SLC12A8, SLC16A1,
SLC30A2, SLC36A3, SLC38A3, SLC6A18, SLC6A20, SLC7A13, SMCP, SMIM5, SNRNP48, SOX5, SPACA5, SPATA46, SPDYE1, SPHKAP, SPINK4, SPMIP10, SPPL2A, STARD13, SUGP2, SUPT20HL1, TACR2, TADA2A, TAS2R42, TESPA1, TEX36,
TGM1, TLR1, TLR4, TLR6, TMEM184A, TMEM191B, TMEM86A, TMPRSS3, TOPAZ1, TPM1, TRADD, TRARG1, TRHR, TRIM39, TRIM60, TRPV5, TSPAN16, TSPYL6, TWSG1, WDFY4, YIF1B, ZBED5, ZC2HC1B, ZC3H11D, ZIM2,
ZNF268, ZNF487, ZNF648, ZNF831
